Organism: Homo sapiens
Source: Harmonizome dataset Carcinogenome Chemical Perturbation Carcinogenicity Signatures
Set type: small molecule perturbation
Association: gene-small molecule perturbation associations by differential expression of gene following small molecule perturbation
Measurement: gene expression by L1000 assay

Increased expression (175):
CDPF1, INPP1, CNPY3, LRP10, LCN2, NR1H2, IER3, TUBB6, CGRRF1, ASCC3, DDB2, FOSL1, BLCAP, PRKCQ, IGFBP3, MICALL1, POLD4, EGR1, IL4R, TOMM34, ACOT9, SQSTM1, SPTAN1, SMAD3, DNAJB2,
GSTZ1, TIMP2, DUSP6, CAB39, CCDC92, TRIB1, DYNLT3, PNKP, CTSL, GPC1, S100A4, KIFBP, BECN1, RALB, MAPKAPK5, ATP1B1, MAP7D1, HERC6, GRB10, CFLAR, LSR, ABHD6, GLRX, PMAIP1, ADAT1,
TNFRSF21, GNAI1, MVP, CTNNAL1, PSMB8, DCUN1D4, MAPK13, ARHGEF2, ANO1, BPHL, EIF6, FILIP1L, KHDC4, FAT1, EPHA2, RELB, RFX5, TXNRD1, NUDT9, UBE2A, PHLDA3, ADGRE5, DUSP3, UBQLN2, GABRE,
CLPX, YIPF3, STXBP1, GHITM, SGCB, CEBPZ, RBM15B, PRKCD, PRPF3, TIGAR, MEA1, STX1A, S100A3, LOC122526780, BZW2, TGFB1I1, TRIP12, UBE2Q1, EIF2B2, PKIG, TERF2IP, JADE2, CEMIP2, NSDHL, PLEK2,
SCRN1, RIPK1, ABHD4, MOSPD1, ITGAV, SOCS2, ZMYM2, NDUFS1, CDKN2A, BDH1, FPGS, BYSL, COG4, ANXA3, ZMAT3, MEAF6, PORCN, XPC, GTPBP2, UIMC1, PLA2G15, HECTD3, PLK3, OGDH, ELP3,
SNX6, ADO, MCUR1, RGL2, CDC42BPB, LAP3, EPB41L1, ATP6V0B, SMURF1, CCSER2, TNFRSF10B, UBE2H, CDC42EP3, GADD45A, CDK6, FAM50A, CNPPD1, FBXO28, H2BC21, SRSF4, IGFBP4, AGAP4, PLEC, ALDH1A3, ANKRD10,
TRIM32, APOBEC3C, METRN, SOX4, VEGFC, LOC128125814, PPP2R5E, SARS1, STX18, BCAR3, CYTH2, ELL2, SCAND1, DYNC1H1, WDR1, WFS1, TRIP4, SHC1, RDH14, ITCH, VPS4A, ITPRID2, GIPC1, HSPB1, DRAP1

Decreased expression (307):
FGFR4, ALDOC, C5, C2CD5, LSM6, ZW10, UBE2C, PECR, MELK, HMGCS1, FDFT1, CCNA2, DERA, TMEM97, LBR, MYBL2, AURKB, SLC5A6, PLEKHJ1, PLK1, PYCR1, SUV39H1, HMGCR, ISOC1, PGM1,
TOP2A, SLC2A6, PARP1, TCTN1, PROS1, PRCP, CHEK2, HSD17B11, HERPUD1, CCNB1, PSRC1, SOAT2, NUCB2, FASTKD5, POLE2, RGS2, BIRC5, CHEK1, CEBPA, TRAP1, AKR7A2, AMDHD2, PCNA, RFC2, B4GAT1,
BUB1B, POLR2I, HADH, CDC20, PHGDH, RPS4Y1, CDK1, PXMP2, TOPBP1, USP6NL, G3BP1, PCBD1, FBXO31, SMCO4, PSME2, FHL2, STMN1, MLEC, BNIP3L, PAFAH1B3, TLCD3A, PIGN, NUP85, GTPBP8, TCERG1,
ADI1, BLMH, HSPA1A, TEDC2, UXT, VASH2, WDR7, GCAT, OIP5, PSMG1, MCM10, SERPINF1, ASGR1, ADM2, KIF15, PIK3R4, TIMELESS, CHI3L2, PTGES3, MRPL12, GINS2, DECR1, MMP17, DENND2D, HMOX1,
AVPR1B, POLK, PRUNE1, MSH6, INCENP, NT5DC2, TMPRSS6, ZNF835, YKT6, SLC35B1, CSH2, GFUS, TCTN2, SNX10, TERT, SLC30A10, RHBG, ETNK2, STIMATE, ICMT, PKLR, PGRMC1, GPR27, KRT85, GALK1,
ALG3, ABCC8, CDCA3, KIF14, ERCC6L, TBC1D10C, ZFP30, PCDHGA3, GBX1, HACD3, KDELR2, SLC27A5, ICAM3, GNRH2, TBC1D8B, ITIH2, ATL2, SLC5A5, NECAB2, CELA3A, AZGP1, POLR1A, GNAZ, DNMT3B, ADH6,
COPZ1, PFKL, CPB2, CASP3, LOC102723996, GDPD5, A1CF, SPC25, DUT, UBR7, RLBP1, SKA1, ZNRF4, KHK, CHMP6, DAG1, GNAS, PPP1CC, VWA7, MYO19, ANGPT4, PRDM12, SERPINC1, CDC25A, CTRB2,
ARID3A, SERPINI1, BNIP3, DCK, MAT1A, PCCB, PCDHGA10, GPT, A4GALT, KIF11, TGFB3, CHAD, TMED10, C4BPA, KIAA0319, LIME1, PRDM11, ST6GALNAC2, BARX2, GALR3, FAM117A, P2RY6, MAD2L1, ASF1B, CEP192,
CHAF1B, TENM4, MYO10, HNRNPA2B1, KIF18A, SLC8B1, TUBA3E, APOH, GSTCD, SDHAF1, ARHGAP19, SS18L2, TK1, KIF4A, MSMO1, PCDHB6, ASPM, ECH1, EGF, RNF130, PRAMEF13, SEMA6B, CCIN, CPNE3, FBXO5,
CTXND1, FAM114A1, PHLPP1, COL3A1, MVK, SEC61A1, MATCAP2, UBE3B, PRELP, S100A1, LGMN, MCMBP, OXT, MYOD1, SLC11A2, CHRNG, CYB5R5, DNMT1, KLK14, ALG6, ERO1A, MYLK, PAGR1, PARD6A, RPS5,
UNG, YIF1A, GCGR, KIF18B, SULT2A1, FZD7, PSPN, TNNT3, OR10J1, SIRT3, CDC6, SQLE, ARHGAP11A, DNMT3L, YIPF2, PDE6G, BICDL1, ITIH1, CDO1, PKD2L1, DCP2, HPX, TXLNG, TMPRSS5, DEK,
KLK12, ECEL1, CENPA, RPL10L, SORL1, NUDT1, SACM1L, HS6ST1, RAD51AP1, TXNL4B, PCDHB13, DCN, DYNC2H1, CD320, CRELD2, TRIP13, ADAMTS13, SLC37A4, TFCP2L1, WDR18, PHKA1, SLC16A8, C8A, P2RX7, SCGB1D1,
PYCR3, PYROXD1, G6PC2, RBM14-RBM4, RNFT2, AUNIP, TMEM258

Set: CRCGN013_HEPG2_24H:I15
1,4-dimethyl-5h-pyrido[4,3-b]indol-3-amine acetate 5.16 um perturbation at 24 h in HEPG2 (Carcinogenome)
